Organism: Homo sapiens
Source: Harmonizome dataset GEO Signatures of Differentially Expressed Genes for Viral Infections
Set type: virus perturbation
Association: gene-virus associations by differential expression of gene following viral infection
Measurement: gene expression by microarray

Increased expression (300):
LPAR6, GPR160, CYP7A1, COQ2, MEI4, CHMP3, FRMD4A, NBEAL2, IFNB1, TMEM132B, KCNK16, ZNF503, CCNE1, PARP10, RGS3, ARHGEF3, PPP1R14D, SLC37A1, GABRB2, ANKRD49, PTGDR, TRMT10A, RSBN1L, FBXO32, ANKFY1,
CCDC182, FSCN1, CEP295, C9orf152, TMEM63C, FABP2, TRIM21, HS3ST3B1, NUPR1, SLC22A5, THUMPD2, SLC35F1, MTNR1A, MALL, ZIC2, UBN2, ADD2, C1QC, RAB19, LGR6, WSCD2, CDKN2D, LMBRD1, STAT2, PPP2R1A,
SMAD4, IFNG, UBL3, BEND3, H2BC18, LAIR1, C12orf71, BICDL2, NKD1, SERPINB10, ADAR, MTMR7, SLC46A3, WASF2, CAVIN4, TPSG1, AMN, SPRYD7, WDR19, LRRC8D, PMS2, SPMIP4, TDP2, DCTPP1, LARP6,
IRF1, RAG2, GGNBP2, STAT1, MYO1C, PAPOLG, KCTD18, EBPL, IRF8, KLC1, TRIM25, CLEC5A, MYD88, CBR3, DNAJB11, CFAP65, PRNP, TOGARAM2, BMP8A, HSPA12A, IFIT1, BCL9, NECAP2, SLC35D2, ARNT2,
RHAG, AVP, DENR, ZNF322, SNW1, CPT2, ICAM5, PRUNE1, MOCS2, DFFA, TTC22, TUFT1, C10orf62, SURF1, TUBGCP3, MYLIP, SLC28A3, DHX58, FBXW7, FANCE, MNAT1, SOD2, TSR1, CTNNAL1, MDH1B,
TKTL2, PTH2R, GALNTL6, TMEM171, ADGRE5, CSF1, POLR3C, NSMCE3, HMGCL, SLC35D4, EPOR, OR7D4, NUDT19, ANO2, JAZF1, SKIDA1, EIF2AK3, GGH, PHLPP1, TSLIG1, RCOR2, KDM3A, GATA3, TRIM47, MZT1,
FDPS, PPM1M, THTPA, PLXNA2, CTBP2, C3AR1, CDC42SE2, CORO2A, IL20RB, RWDD1, POMGNT1, CD47, PAX3, IL2RG, THOC6, GK, PLCD1, SLC25A18, TRIOBP, TRIM5, FAM110C, SHFL, IRF9, RRP1B, ELAVL4,
PIK3AP1, PSMD6, SFN, HMGA1, CCR1, HOXB6, AKIP1, EEIG1, SLC36A1, MBD4, EPSTI1, ALKBH3, FYN, C1orf198, SAG, NOD1, PLA2G4A, TMEM177, CRB1, FCGR1A, DUSP22, RIN2, BLMH, ZUP1, TASL,
APEX1, XDH, HAUS1, KCNC1, SGMS2, VRK2, MGST3, ANKLE1, GUCA2B, CFAP53, PLCB4, NKX2-8, AGMO, TOR3A, ZNF799, SNX10, AIDA, ERP29, BAAT, KIF17, DPYSL5, MLKL, GBP4, MASTL, NIPBL,
SLITRK2, PDZK1, CA4, STOML1, ANKRD33B, ZBTB4, SPATA7, CHGB, CBFA2T2, CACNA1G, CCNY, UTP20, STARD6, SPATA16, TMEM140, SLC39A12, ASNSD1, ELP2, HSPA12B, COBLL1, SKA3, NUDT3, TAPBP, CACNA1E, SPG21,
NRBP1, TFPT, PKMYT1, SMTNL1, ZNF750, STARD7, RAP1GDS1, RAB14, IL21, LOC101928761, BRF2, RGS19, ABHD18, IL12RB2, GPR15, KLHL38, CD9, UGT2B7, PAQR5, PSMC3IP, HNF1A, LAP3, IFT70A, ASAP3, PHTF1,
FRA10AC1, ASB9, ASAP1, LHX6, HBP1, CDADC1, SYNGR4, TECTB, OAS1, C21orf91, OXSM, EIF4E3, TSPAN9, MIF4GD, VAPA, DEPDC1, MAST2, RUNX1T1, HOXB5, WDR73, PSME2, TNFRSF1B, XPNPEP1, UNKL, NAT8B

Decreased expression (300):
DHX29, ODC1, AMN1, EFR3A, TTBK2, OR2AG2, PLEKHH1, ZNF827, KLHDC10, CERK, MRPL34, UBR1, ENAH, EMB, PRRX1, SMAD5, VPS13B, PIK3R3, MYO6, JTB, SNRNP200, GALNT2, TRIM24, CRYBA2, NT5C,
TRMT13, PHACTR1, MKLN1, STAR, THEMIS, UBE2I, WDR33, MED9, MSX2, MIA3, SFXN5, WWTR1, CREB3L2, EXOC6, CHD6, XPR1, B4GALT1, PSME4, UBQLNL, MTUS1, PTPN14, ABHD13, SNAP91, CDC37, PAX4,
ECE1, CAMSAP1, TENM3, BMP6, LRRC4C, TAF8, RNASET2, CLDND1, CYB5R4, SNCAIP, MAP4K4, DPP4, DIXDC1, HELZ, ISL1, MOB1B, NOS1, STARD4, MAGI3, CDK6, SULF1, TGFBRAP1, APLN, AIFM3, MPPED2,
EEF1G, TSPAN18, IGF2BP3, BOD1L1, KLF5, ELMOD1, GLRX5, AIMP1, ERGIC1, MOB4, UGGT1, RAB5IF, KRTCAP2, GTF3C1, HSPE1, LMO2, FKBP4, UBQLN1, SCAI, NRG3, NUP54, WNT5B, COL4A1, SPSB4, GABPA,
MMRN2, BDNF, MPP3, PRDM9, GALNT13, PPAN, ADGRV1, RNF138, C15orf61, SCARB2, ARHGAP12, PRKCZ, RPL10, IWS1, DIPK2A, USP54, CREB5, FUZ, BOLA3, C11orf52, ATXN2, CADM1, UGT8, PHF21A, ABCB1,
CNPY2, CYB5D1, POLK, TRIM44, PTPRF, NAXD, SMG1, EHMT1, ARSA, CDC40, ANO5, CD36, GMFB, MRPS6, PER2, AKIRIN1, IREB2, FSAF1, KISS1, BKGD, MAGIX, ZNF462, GAPVD1, SEMA3E, PTPRU,
STC1, UBE2F, YLPM1, THSD4, LMO7, HCN3, DNAJC27, TTC9B, SLX4, UQCC6, TENT4B, ENSA, ARHGEF17, NEK4, DDX3X, MIB1, RBP1, PLA2R1, PRKACB, DPY19L3, ITSN2, ASTN2, HOXB1, DHRS3, MRPL32,
ZNF175, PIAS2, ATP1B3, REST, FBXO28, KIAA1217, CDC23, DCTN4, CSAD, SF3B5, DSEL, STX8, LOC100129520, GNRHR, C6orf15, ATM, PAN3, PDF, TMEM17, GIGYF2, NSRP1, LMNTD1, RNF122, NAXE, FERMT2,
SUV39H2, CYP1A2, ARL6IP6, RARB, PRADC1, DYRK1A, PCDHB12, LCOR, DCHS1, LRRC1, AGPAT5, CDC42BPA, GHR, LRRN3, RO60, TRIM33, IBA57, LAMA4, ANTXR1, CCDC117, FAR1, PLXNA4, CEP192, GNA14, CSMD2,
IMMP1L, EPHA4, PPP2CA, CX3CL1, PYGO1, PRKCE, AVL9, ZFHX3, FZD8, ARMC1, BRD1, IFRD2, SRPRA, PKIG, PWWP2A, PM20D1, TP53INP2, SNTG1, CMTM8, PPARG, VPS13D, CNN2, UBE3A, TXN2, MGLL,
EFNB2, ADSS1, ANKRD6, JKAMP, GTF2E2, TSPAN17, IZUMO1, MED13, EXOC4, PIGW, CAMKMT, SPTY2D1, DRP2, TIMM8B, DHX33, NR2C1, CSMD1, IL6ST, TBCK, THUMPD1, UBAC2, GPC5, NAA50, NFIB, FREM2,
CDH11, CSRNP3, ESF1, MACC1, GET1, ITIH6, MDM2, DSG4, CHST11, PDE7B, SLC25A36, BRI3, HSPA14, TF, MAPK15, PURB, LRFN1, NAIF1, CRLS1, CHKA, RTN3, G2E3, MADD, TMEM9, S100G

Gene list: A-Vietnam-1203_CIP048_RG4-2004(H5N1)HAAvirmut_1day-MOI-10^4_None_GSE37572
Study: GSE37572
Link: http://www.ncbi.nlm.nih.gov/geo/query/acc.cgi?acc=GSE37572
